SARS-CoV_72Hour_23935999_GSE47960
Homo sapiens, Harmonizome dataset GEO Signatures of Differentially Expressed Genes for Viral Infections

Study: GSE47960
Link: http://www.ncbi.nlm.nih.gov/geo/query/acc.cgi?acc=GSE47960
Set type: virus perturbation
Association: gene-virus associations by differential expression of gene following viral infection
Measurement: gene expression by microarray

Increased expression (300):
CCNL2, UBQLNL, ALS2CL, SHC4, NMT1, TRA2B, MDM4, UTP11, MPV17L2, TCAP, DCUN1D3, TERF1, LUC7L, E2F4, YTHDF2, HERC2P2, DNAJC14, ERVH-4, EXOC8, SLC25A52, YTHDF3, TXNL1, PGAP1, LOC338620, PITPNB,
SLC25A51, STX16, TRMT44, FYRD1, CEBPD, PCDHAC2, SCAMP4, SLC25A51P1, RBMS2, PAN2, SLMAP, TRAF1, PAQR6, GNPNAT1, TAMM41, GZF1, UBAP1L, DCUN1D5, RRP15, EXOC3, CNOT8, CXorf38, IGLL1, MRPS30, AMMECR1L,
LDLR, MSMO1, IMMP2L, MAEA, MESP1, MINDY2, CXCL16, PNO1, HS3ST1, RNF217, FAM156A, MARS2, PNPLA7, PGGHG, HCG4, CAPN3, ASH1L-AS1, TBCC, FADS2, HSD17B7, RGR, SLTM, SELENOS, FOS, NMI,
LOC286254, NOC3L, TJP1, LOC100507217, AKIP1, SMCHD1, PRIM2, CERT1, YRDC, ASB7, KRTAP1-1, MOSMO, CDKAL1, LAT2, ENGASE, TIGD2, OASL, HMGCR, TET3, RPLP1, RASAL2, NME2, CYP51A1, DENR, SLITRK1,
LOC220729, TSNAX, USP18, LOC100270746, RNF111, ZNF274, ISG15, GGT7, KLHL17, AKAP17A, COG3, IFIT1, RAB40C, CHST10, IFITM1, UTP3, AZI2, NFKBIA, ZCCHC8, PSME2, DIMT1, RLF, LYG1, ARL16, ELF1,
LOC399491, ZNF550, TTC38, DDX5, METTL13, NLRC5, PNPT1, RBM3, RFT1, OPTN, EHBP1, GTF2IRD1, B3GNT2, XAF1, IFI44L, MCL1, CPT1B, DUSP10, ZNF175, RBBP6, DUSP1, RAP2C, FKBP5, FUT6, SP100,
IRF9, USP33, DDIT4, PRPF39, CYP2B6, YJU2B, VPS9D1, CHD1, ST7-AS1, PRRX2, LAP3, EPSTI1, SNRK, SRSF3, ASNS, MCM3AP-AS1, COQ10B, PARP10, DDX17, CCNL1, FASTKD4, ZBTB47, MAFG, DERL1, NAA16,
MICB, EMP1, GOPC, NR3C1, PARP6, TMEM43, PMAIP1, PLSCR1, EBLN2, JAK2, SLC23A3, RNF169, TRIM44, CSNK1A1, SLC6A14, GIT2, JMY, METTL4, PCP2, BMAL1, TRIM41, JMJD6, ST7L, STAT3, ENTR1,
BRD7P3, ANKRD23, SLC19A2, EGFL8, TWIST1, GON4L, DHX36, USP35, PUS7L, HP1BP3, TBP, LAMB1, ZNF583, CASP1, SMAD4, CASP7, PKN2, UBE3C, DCAF4, PEX14, FBXO9, SARS1, HERC6, SLC47A1, MSL1,
C1orf116, PRDM4, ITGB2, SRSF10, SUPT7L, ELP3, HERC5, PLAGL1, RND3, BCS1L, KCNJ14, PPP3CC, PYROXD2, CCDC59, CCT6A2P, IFIT3, RELL1, PHF11, XRN1, ZRSR2, MED26, DDX60L, LYSMD2, COPZ2, IFI6,
PPFIA1, HAUS3, TTC32, MCM3, IFI27, NUP98, SLC4A4, NXF1, ZNF28, IFIT2, MX1, RASSF9, RIGI, IFIT5, EIF2AK2, NUB1, ZBTB24, ARIH2, MALAT1, BTBD18, PER2, CEMP1, STAT1, PIGL, SAMD8,
NSUN5, ATP9B, RTP4, INO80E, SLC25A32, NBPF15, IFI44, CWC25, PILRA, ZNF471, CXCL11, NAA15, ITIH4, CFL2, TBCE, RSAD2, DHX58, PIK3CA, METTL18, ARHGAP21, CLEC18B, VEZF1, ZFP82, BDP1, USP41P

Decreased expression (300):
AGPS NEBL CALCOCO1 HDGFL3 FGF14 RAB40B EIF2AK1 UBE2L3 DDB1 VTI1B RTN3 REXO2 UTP25 GOLPH3 PPP2CB ARL15 RBP7 EIF4H EXOC4 CD6 ENO1-AS1 ST6GALNAC2 DNAJB6 SGPP2 KPNA6
ATP2C1 PARVA ZNF93 IGSF22 MAP4K2 TRAF3IP2 SRP14 LINC00115 EIF4E3 MTRNR2L6 MOB1A PRR13 PRAP1 MZT2B CLDN16 DHRS4-AS1 P4HA1 DAZAP2 SMAP2 RASA1 SERF2 RAB14 MAP4K5 ATP6V1E2 MMACHC
EXD2 NLK C2orf42 ANO6 CAB39 ZNF554 TMEM203 C5orf22 KPNA4 RPS27A GRK3 UROS ADGRA3 METTL9 IQSEC1 FBXO30 SCNM1 BANF1 KLHL24 GNA14 CYBA ATP5F1E JAK1 GSTM3 SCRN1
AGFG1 FKBP1A PPP3CB TRAK1 FZD3 MAP2K5 CHST7 PRMT8 TSEN34 PAFAH1B2 LOC644656 TMED8 GGT3P EMC10 UBE2Q2P1 ATP6V0B KTN1 WWP1 MORF4L1 BTBD8 H3-3A RPS6KA1 LOC100132167 VMA21 ANKRD65
CERS4 IL3RA ROCK1 HUS1 RXRA CMTM4 HCST GUK1 GSTA3 PARS2 TRA2A SOX2-OT TMED4 SSBP4 TM9SF2 TFPT LGALS3 IL13RA1 LOC100287015 THRAP3 KRABD5 ARK2N CUL4A CYB5R4 MTPN
ZNF79 FAM89B SMARCAL1 SINHCAF ZMYM6 MTMR2 TTC8 HDLBP ATP5MK CMTM6 TALDO1 FBXO2 LARP6 GFPT1 NDUFS5 KIAA1191 ATIC PLOD2 OST4 BTN2A2 PPCDC DDX6 ATP6V1D TAX1BP1 SNAP29
ZNF780A GLB1 SLC35E3 RBM27 BNIP3L BEX3 VAMP3 SRP68 EXOC5 KIF3B PRICKLE2 EXT2 ZNF548 RPRD2 MICU1 LOC100506990 CLDN5 RECK RPS26 RAB28 MYO6 PTBP3 ATP6AP1L CTTNBP2 CASD1
COX14 COPE SORT1 FKBP7 HDAC5 EIF1AY TEX2 EMC4 MGC34796 ESYT2 ARHGAP4 SMURF2 SH3GL3 PGRMC1 TBL1XR1 ABHD12B NICOL1 ZNF33A STAM2 ZC4H2 ZNHIT1 EIF2AK4 RPS6P6 DLG3 EGLN1
PCDHGA12 ZNF281 SPIN1 GABARAPL2 BTBD7 NAP1L4 DOCK8-AS1 KDM3A B3GNT1 PARK7 BTRC SUPT16H EIF1AD SRPK2 APPL2 NUDT3 ZNF275 ACTR10 CSTF2T RNGTT ACYP2 PNPO STK11IP AP2M1 PPME1
CNPY3 USP48 TMT1A KIAA0232 CTF1 UBL5 ACBD6 KIF2A ZNF682 DDX42 COX16 NUCKS1 BACE2 PDE1A DYNLT2 USP32 PIP5KL1 TPST2 PRPF40A TRIP12 PON2 ELMOD2 ARL2 GBE1 MSL3
ATG13 GOLM2 GALNT11 DIDO1 ANXA5 MED30 HHAT RAB31 ZDHHC16 BNIP3 EXOC7 ZNF704 ZFAND6 SLC35D1 VPS37D ADIPOR1 IGIP SLC9D1 GSPT1 RNF103 AP3S2 NARF MRPL43 BIK SOD1
THAP2 RPL35A TMEM9 SLC44A4 SLAIN1 FBXO27 ATG7 XRCC5 CUL5 SPG21 PPP2R5E SGCB ZFAND5 IVNS1ABP CCZ1B TC2N EFL1 KCMF1 NOP10 CWC27 NCBP1 SIVA1 GSTA1 SNX14 KLHL32
